Organism: Homo sapiens
Source: ChEA3 benchmark signatures
Content: genes that go up after a single transcription factor is knocked out, knocked down or overexpressed (GEO study)

Genes (340):
ACSL4, ACTC1, ACTL6A, ACTR3B, ADGRE2, ADRA2A, AGPAT5, AHCTF1, AKAP8, ALKBH1, ALPP, ANKH, ANKRD1, ANKRD10, ANKS1A, ANP32A, AP1AR, ARAP2, ARL15, ASXL2, ATF1, ATP2B1, AUH, AUTS2, BAZ1A,
BBS7, BCAR3, BDNF, BICD2, BPTF, BRIP1, C10orf95-AS1, CAPN15, CARMIL1, CBLL1, CCDC88C, CCNF, CCNJ, CCP110, CDC23, CDC7, CDK8, CDK9, CEP170, CEP76, CEP83, CHD1, CHUK, CLK1, CLK4,
CLP1, CLPX, CNTLN, CPOX, CPSF6, DACT1, DCAF16, DCUN1D2, DCUN1D4, DDX17, DDX52, DENND4A, DENND5B, DEPDC1, DESI2, DNA2, DNAAF2, DNAJB14, DNAJC2, DNM3, DPYD, DUSP14, E2F8, EFNB2, EFR3A,
EIF4E, ENOX1, EPHA7, ERF, EYA4, EZH2, FAM120C, FAM13B, FAM53C, FAT4, FBXO3, FBXW11, FCHSD2, FKBP10, FRAT2, FYN, GIGYF2, GLRB, GNAI1, GNAL, GNL2, GOLPH3L, GPC5, GPR37, GPSM2,
GRAMD2B, GREM1, HAUS6, HECA, HELLS, HHEX, HINFP, HIRA, HMGCS1, HOXC13, HSPA2, HSPBAP1, INPP5A, INSIG1, INTS6, INTS7, ISL1, JADE3, KCNJ2, KCTD3, KHDC4, KIF18A, KIF23, KIZ, KLF5,
KLHL4, KLHL5, KMT5A, KRAS, LARP6, LDLRAD4, LGR5, LMNB1, LMO1, LUC7L2, MAML1, MAP4K3, MARCKS, MCM9, MCMBP, MDN1, MEF2C, MEIS2, METTL2B, METTL4, MEX3C, MFHAS1, MIPEP, MIS18BP1, MORC3,
MRPL19, MRS2, MSANTD2, MSL1, MTERF3, MTHFD2L, MTPAP, MTRF1, MYC, NAA15, NAA40, NBEA, NCK1, NCOA6, NDC80, NDUFAF4, NDUFAF7, NEK7, NELL2, NIP7, NKTR, NOX4, NR2F1, NR4A2, NRIP1,
NSUN6, NUAK1, NUP153, NUP42, OLR1, ORC6, OSR2, OTUD3, PAXIP1, PDZD8, PEX5, PFKFB3, PIAS1, PIBF1, PIP5K1A, PLAGL2, PLCL1, PLS1, PMCH, PMS1, PNISR, POLD3, POLE2, POLG2, POLR1G,
PPAT, PPIG, PPM1H, PPP1R12A, PPRC1, PPWD1, PROC, PRP4K, PRPF38B, PRR16, PSMD11, PSPC1, PSTPIP2, PTBP2, PTCD2, PTGER2, PTPN13, PTPN4, PTRH2, PUM2, PUS7, QTRT2, RAB3GAP1, RAD51AP1, RASGRP1,
RASSF9, RBBP5, RBM25, RBM41, RCBTB1, RCC1, RCOR1, REV1, REV3L, RFX7, RGCC, RHOBTB1, RNF111, RP2, RPAP3, RPGRIP1L, RPIA, RRP15, RSBN1, RSL1D1, RSRC2, SACM1L, SACS, SAT1, SCAF11,
SEC24A, SETD6, SH3YL1, SINHCAF, SIRT1, SLC12A8, SLC18A2, SLC25A24, SLC25A36, SLC27A2, SLC38A2, SLC67A2, SLC7A6, SLF2, SLK, SLTM, SMC3, SMC5, SMG1, SNCAIP, SNHG3, SNX4, SOBP, SOCS5, SOS1,
SOX17, SOX9, SPAST, SPEN, SPIN1, SPOP, SRSF4, STK38L, SULT1E1, TAF1A, TAF5, TAF5L, TANK, TASP1, TBC1D15, TCERG1, TENT4A, TFDP2, THAP11, THUMPD2, TMA16, TMEM39B, TNFAIP6, TNPO1, TOP1,
TOPBP1, TOX, TRMT11, TRPS1, TTC33, TUBD1, TUBGCP3, TULP4, TVP23B, UBN1, UPF2, URB2, USP1, USP24, USP32P2, VGLL3, VLDLR, WASF1, WASHC4, WDR43, WWC2, WWP1, YAF2, YEATS2, YEATS4,
ZBTB10, ZBTB24, ZEB1, ZFYVE16, ZNF107, ZNF148, ZNF232, ZNF264, ZNF451, ZNF468, ZNF510, ZNF652, ZNF770, ZNF8, ZNF804A

Experiment: HSF1 KD HUMAN GSE3697 CREEDSID GENE 780 UP
